Organism: Homo sapiens
Source: Enrichr library HDSigDB Human 2021
Set type: gene signatures collected for Huntington's disease research
Resource: https://www.hdinhd.org/

Genes (1035):
ABCB1, ABCC5, ABHD4, ABI1, ABLIM1, ABT1, ABTB1, ACADVL, ACAP3, ACAT2, ACCS, ACSBG2, ACTN1, ADA, ADAM15, ADAM22, ADAMTSL4, ADCK5, ADHFE1, ADK, ADNP, ADO, ADORA3, ADPRM, AGAP3,
AGO2, AHCTF1, AKAP13, ALDH3B1, ALDOC, ALG3, ALKBH3, AMT, AMY1A, AMY1B, AMY1C, AMY2A, AMY2B, ANG, ANK3, ANKFY1, ANKHD1, ANKHD1-EIF4EBP3, ANLN, ANO10, ANXA11, AP2M1, AP3B1, APBB3, APC2,
APLF, APOBR, APOOL, ARAP2, ARHGAP12, ARHGAP27, ARHGAP30, ARHGAP33, ARHGAP4, ARHGEF11, ARHGEF2, ARHGEF40, ARID1A, ARID3A, ARL6IP1, ARMCX2, ARPC4, ASAH1, ASB1, ASCC1, ASCL4, ASGR2, ASPM, ASPSCR1, ASXL2,
ATF6B, ATG16L2, ATP13A1, ATP1B1, ATP2C1, ATP5F1B, ATP6V0A1, ATP6V0A2, ATP6V0C, ATXN2, AVPI1, AXL, B4GALT1, BAG6, BAHD1, BAZ1A, BCCIP, BCL2A1, BEST1, BIRC6, BIRC8, BLOC1S5, BMF, BMP2K, BNIP3,
BPNT2, BRCA1, BRCC3, BRD4, BRICD5, BSCL2, BUB1B, BZW2, C1QBP, C1QTNF6, C5AR1, CABYR, CACNA2D3, CACNA2D4, CAMK1, CAMK1D, CAMKK2, CAMKMT, CAPG, CAPN3, CAPZA1, CASD1, CAT, CATIP, CAV3,
CBR3, CCDC102A, CCDC120, CCDC71, CCNA2, CCNB2, CCND1, CCND2, CCNE1, CCNH, CCNI, CCS, CCT4, CD28, CD320, CD33, CD4, CD44, CDC123, CDC25A, CDCA2, CDCA7, CDH23, CDK1, CDK10,
CDK12, CDK17, CDK5RAP3, CDK6, CDKN3, CEACAM1, CEACAM5, CEACAM6, CEACAM7, CELF6, CENPA, CENPE, CENPF, CEP135, CEP20, CEP350, CEP55, CERK, CFAP47, CFP, CGGBP1, CHAF1B, CHD3, CHD8, CHEK1,
CHRNB2, CHST13, CIDEB, CKAP2L, CKAP5, CLASP1, CLEC11A, CLIC5, CLIP2, CLNS1A, CLPTM1, CMC2, CMSS1, CNKSR3, CNN3, CNOT1, COG1, COG4, COL6A2, COL6A3, COLEC12, COMT, COQ10B, COX10, CPNE1,
CPSF1, CRTAP, CRYZL1, CSAD, CSNK1G3, CSTF3, CTNNAL1, CTSD, CUEDC1, CWC25, CYP20A1, CYP7B1, CYTH4, DAGLA, DARS2, DAZAP2, DBP, DCK, DCTPP1, DCUN1D5, DCXR, DDAH2, DDIAS, DDT, DDTL,
DDX21, DDX47, DEF8, DEK, DENND1C, DENR, DGCR6, DGCR6L, DHRS9, DIAPH1, DIDO1, DKC1, DLAT, DLGAP5, DNAAF5, DNAAF6, DNAJB2, DOK2, DPEP2, DPP7, DSCC1, DTL, DTX1, DUSP12, DYNLRB1,
DYNLT2B, EBNA1BP2, ECE2, EDA, EDEM3, EEF1AKMT3, EEF1E1, EEPD1, EFHB, EHD4, EIF4A2, EIF4EBP2, EIF4G2, EIF5A, EIF5AL1, ELAVL1, ELF4, ELP2, EML4, EMP1, ENTPD7, EPC1, EPM2A, ERH, ERO1A,
ETF1, ETFDH, EVI2B, EXO1, EXOC3, EXOSC6, F2RL1, F5, FAAH, FAM107B, FAM156A, FAM156B, FAM171A1, FAM193B, FAM20B, FAM234A, FAM3A, FAM89A, FANCI, FARSB, FBLN7, FBXO42, FBXO5, FBXO7, FBXW7,
FCGRT, FES, FHIP1B, FHIP2A, FKBP11, FLAD1, FLCN, FLNB, FOXO1, FRMD3, FZD3, GAA, GAB3, GABBR1, GALK1, GAR1, GAS6, GATAD2B, GBA2, GBP1, GBP2, GBP3, GDI1, GDPD5, GEMIN2,
GFI1, GGNBP2, GIMAP4, GIPC1, GLB1, GLO1, GLRA1, GLRX5, GMNN, GMPPA, GNAI2, GNAS, GNE, GOLGA7, GORAB, GORASP1, GPBAR1, GPN1, GPR142, GPR162, GPR171, GPR26, GPR35, GPX1, GPX7,
GRAMD1C, GRM2, GRN, GSDMA, GTPBP2, GTPBP4, H4C1, H4C11, H4C12, H4C13, H4C14, H4C15, H4C16, H4C2, H4C3, H4C4, H4C5, H4C6, H4C8, H4C9, HACD4, HAUS2, HBB, HBD, HCST,
HECTD3, HEMK1, HES6, HEXD, HGS, HIPK2, HK3, HMGCL, HMMR, HOXA7, HOXB4, HPDL, HRH1, HSP90AA1, HSP90AA4P, HSPA14, HSPA1L, HSPA8, HSPA9, HSPH1, HYAL3, IARS1, ICA1L, ID2, ID3,
IDH2, IDH3G, IFFO1, IFI27, IFI27L1, IFI27L2, IFT38, IGFBP4, IGFLR1, IGSF9B, IL10, IL17RB, IL2RA, IL2RB, IL38, INO80D, INTS6, IPCEF1, IRF2BP2, IRS1, ITCH, ITGA5, ITK, ITPR1, ITSN1,
JAML, JOSD2, JSRP1, JUP, KCMF1, KCTD20, KCTD7, KHDRBS1, KIF14, KIF15, KIF18A, KIF20A, KIF23, KIF2A, KIF2C, KIFC2, KMT5C, KRT72, LACTB2, LAIR1, LAIR2, LAMTOR4, LAPTM4B, LCN12, LDB2,
LDHA, LDLR, LDOC1, LEF1, LEMD3, LGALS1, LGALS2, LGMN, LIF, LIG3, LINS1, LMBRD1, LMNA, LMO7, LOXL3, LPAR6, LPIN1, LPP, LRCH4, LRRC45, LRRC9, LRSAM1, LSM5, LTB4R, LTBP2,
LTBP4, LTV1, LY86, LYL1, LYPLA1, LYRM4, LYSMD1, LZTR1, M1AP, MACF1, MAD1L1, MAGEE2, MAN1B1, MAN2A1, MAN2C1, MAP3K3, MAP3K6, MAP4, MAP4K1, MAPK1, MARCHF2, MARCHF3, MARCO, MATR3, MBD6,
MCM4, MCM7, MCOLN1, MDM4, MED12, MED25, MED4, MELK, MEOX1, METRNL, METTL14, METTL16, MFF, MGAT1, MGLL, MIB2, MICAL1, MKLN1, MMADHC, MOB3A, MOCS3, MPC2, MPZL3, MRPL1, MRPL11,
MRPL13, MRPL18, MRPL3, MRPL32, MRPS10, MRPS17, MRPS33, MRPS6, MRTO4, MSR1, MTCH2, MTRFR, MTRR, MTX2, MYB, MYBL2, MYCBP2, MYCN, MYH10, MYO1B, MYO1F, MYO7A, MYO9B, NADK, NADSYN1,
NAE1, NAGK, NAT8, NAT8B, NAXE, NBN, NCAPG, NCF4, NCK2, NDC1, NDFIP2, NDUFB5, NEK1, NFAT5, NFIX, NFKBIA, NFKBID, NIBAN3, NIP7, NISCH, NLRP1, NLRP3, NME1-NME2, NME2, NME2P1,
NMRAL1, NOCT, NOD2, NOP16, NOXA1, NPEPL1, NRBP2, NREP, NRROS, NSD1, NSMF, NSUN5, NSUN5P2, NUBP1, NUDT14, NUDT16, NUP155, NUP205, NUPR1, NUSAP1, NXT1, OCIAD2, OIP5, OLFM1, OLIG1,
OPHN1, OPRD1, OR11G2, OR2J1, OR2J2, OR2J3, OR4D1, OR6F1, ORAI3, ORC1, OSBPL7, OSGIN1, OTUD4, P2RX1, P3H1, PACS2, PAICS, PAIP2, PAQR4, PARP10, PARVG, PATJ, PAX8, PBK, PCDHA2,
PCED1A, PCF11, PCGF6, PCNP, PDCD10, PDCD5, PF4, PF4V1, PFKFB4, PGM1, PGM2L1, PHF20, PHF21A, PHYKPL, PIEZO1, PIGK, PIGQ, PILRB, PIM1, PLA2G15, PLCB2, PLCD1, PLEC, PLEKHO2, PLK1,
PLXNA3, PMEPA1, PMPCB, PNO1, PNPLA7, POGK, POGLUT3, POLE2, POLE3, POLQ, POLR1B, POLR1F, POMT1, PPP2R2B, PPP2R3B, PRDM14, PRG4, PRIM1, PRLR, PRR15L, PRSS30P, PSAP, PSAT1, PSG1, PSG3,
PSG4, PSG6, PSG7, PSG8, PSG9, PSIP1, PSMA2, PSMA3, PSMB2, PSMB9, PSMD11, PSMD13, PSME1, PSTPIP1, PTCD1, PTK2, PTMA, PTMS, PUS3, PUS7, PYCARD, PYCR1, PYGB, QTRT2, RAB10,
RAB22A, RAB24, RAB29, RAB2A, RAB2B, RAB3GAP1, RAB4B, RAD51C, RAD54L, RADX, RAPGEF1, RAPGEF6, RASAL1, RASSF2, RASSF4, RASSF7, RAVER1, RBKS, RBM15, RBM22, RBM43, RBP7, RCC1, RCL1, RCN3,
RDH10, RDM1, RECQL, RELCH, RENBP, RFC5, RFT1, RGL2, RGS12, RHOG, RIF1, RILP, RIMS4, RIOK1, RIOX1, RIPK3, RNASE1, RNASE10, RNASE4, RNASE6, RNASEH1, RNF123, RNF125, RNF141, RNF144A,
RNF145, RNF166, RNF19A, RNF216, RNH1, RNLS, RNPEP, RNPEPL1, RPAP2, RPL27A, RPL34, RPLP1, RPP40, RPRML, RPS16, RPS6KA3, RPS6KB1, RPUSD4, RRBP1, RRM1, RRP15, RRS1, RSBN1, RTN4R, SAMD4A,
SAPCD2, SCAF4, SCAMP2, SCARB1, SCNM1, SCNN1A, SCO1, SDAD1, SDE2, SDR16C5, SDS, SEC62, SELENOH, SELENOO, SERBP1, SERPINB6, SERPINE2, SERPINF2, SETD3, SF3A2, SFMBT2, SFSWAP, SFT2D3, SFXN1, SFXN2,
SGPP1, SH2D4B, SH3TC1, SHARPIN, SHFL, SHKBP1, SIGIRR, SIGLEC6, SKA1, SKA2, SKA3, SLC12A9, SLC16A11, SLC25A10, SLC25A17, SLC25A19, SLC25A34, SLC25A36, SLC25A40, SLC26A11, SLC26A6, SLC27A1, SLC27A2, SLC27A3, SLC29A3,
SLC30A5, SLC33A2, SLC35B3, SLC35D4, SLC37A2, SLC38A11, SLC38A7, SLC39A14, SLC49A3, SLC5A11, SLC5A3, SLC5A8, SLC67A1, SLC7A1, SLC9B2, SMARCA4, SMC3, SMG1, SNAPC2, SNHG11, SNRK, SNTA1, SNX24, SNX8, SORBS3,
SPATA20, SPATC1L, SPC25, SPINDOC, SPSB3, SREBF1, SRF, SRPK1, SS18L2, SSH3, STAT1, STIL, STIP1, STK39, STMN3, STN1, STRN4, STX5, STXBP2, SUDS3, SULT1A1, SULT1A2, SULT1A3, SULT1A4, SUV39H2,
SUZ12, SYNCRIP, SYNE2, SYT15, SYT15B, SZRD1, TAB1, TAF10, TAF15, TAF5L, TAF8, TAGAP, TAGLN, TAOK1, TARS1, TATDN1, TBC1D10C, TCAF2, TCAF2C, TCF25, TCIRG1, TENT4B, TENT5C, TFAM, TFPT,
TFRC, TGIF2, TGM6, THRAP3, TIMELESS, TIMM17A, TIMM17B, TIMP1, TMC6, TMC8, TMEM106C, TMEM120A, TMEM121, TMEM143, TMEM175, TMEM200A, TMEM219, TMEM234, TMEM237, TMEM255B, TMEM80, TMEM87A, TMEM97, TMSB15A, TMUB2,
TMX2, TNFRSF10A, TNFRSF10B, TNFRSF10C, TNFRSF10D, TNFRSF1B, TNK2, TNNT1, TOM1, TOMM20, TOP2A, TOP3B, TP53, TP53I13, TPM2, TPR, TPRA1, TPX2, TRAM1, TREM2, TRIM37, TRIM38, TRIM44, TRIM47, TRIOBP,
TRIP13, TRIP6, TRMT1, TRMT10A, TRMT44, TRNT1, TRPM4, TRRAP, TRUB2, TSPAN15, TSPAN31, TSPAN32, TSPAN4, TSPAN5, TST, TTC19, TTC21A, TTK, TTYH2, TUBG2, TUBGCP6, TWNK, TYK2, TYMS, UBA7,
UBAP2, UBE2D2, UBE2D3, UBE2G1, UBE2J1, UBE2T, UCHL5, UCKL1, UCP2, UQCR10, UQCRH, UQCRHL, URI1, USP9X, UTP15, VAV2, VBP1, VCP, VDAC2, VEGFB, VEZF1, VKORC1, VMA21, VPS28, WASH2P,
WASH3P, WASH4P, WASH6P, WASHC1, WDR12, WDR13, WDR81, WTAP, XBP1, XIAP, YARS1, YPEL3, YWHAQ, ZBTB20, ZBTB40, ZBTB48, ZDHHC20, ZDHHC23, ZDHHC7, ZGPAT, ZMYND10, ZNF106, ZNF202, ZNF22, ZNF24,
ZNF346, ZNF398, ZNF467, ZNF503, ZNF507, ZNF880, ZNHIT3, ZWINT, ZYG11B, ZYX

Set: Vehicle Treated PBMCs From Friedreich Ataxia Carriers Vs Controls GSE30933
Study: GSE30933
